CPC009 HCC515 6H-BRD-K01834163-10.0
Homo sapiens, Enrichr library LINCS L1000 Chem Pert

Set type: genes differentially expressed after treatment with a drug or compound
Resource: https://clue.io/

Up-regulated or higher (49):
- SMC1A (structural maintenance of chromosomes 1A)
- MELK (maternal embryonic leucine zipper kinase)
- ZNF586 (zinc finger protein 586)
- FPGS (folylpolyglutamate synthase)
- BAHCC1 (BAH domain and coiled-coil containing 1)
- CD44 (CD44 molecule (IN blood group))
- ADAM19 (ADAM metallopeptidase domain 19)
- SYT11 (synaptotagmin 11)
- CRY2 (cryptochrome circadian regulator 2)
- CEP97 (centrosomal protein 97)
- UTP14A (UTP14A small subunit processome component)
- SH3BP5 (SH3 domain binding protein 5)
- HSPH1 (heat shock protein family H (Hsp110) member 1)
- ALDOB (aldolase, fructose-bisphosphate B)
- JPT2 (Jupiter microtubule associated homolog 2)
- CYLD (CYLD lysine 63 deubiquitinase)
- TMEM258 (transmembrane protein 258)
- DICER1 (dicer 1, ribonuclease III)
- PHGDH (phosphoglycerate dehydrogenase)
- POLD4 (DNA polymerase delta 4, accessory subunit)
- FNBP1 (formin binding protein 1)
- PTK2B (protein tyrosine kinase 2 beta)
- NREP (neuronal regeneration related protein)
- APEH (acylaminoacyl-peptide hydrolase)
- ERLIN1 (ER lipid raft associated 1)
- IGHM (immunoglobulin heavy constant mu)
- DAP (death associated protein)
- IGFBP1 (insulin like growth factor binding protein 1)
- HSP90B1 (heat shock protein 90 beta family member 1)
- BSPRY (B-box and SPRY domain containing)
- INF2 (inverted formin 2)
- MBD2 (methyl-CpG binding domain protein 2)
- ZFP36 (ZFP36 zinc finger CCCH-type)
- CDHR1 (cadherin related family member 1)
- APOE (apolipoprotein E)
- KIF18B (kinesin family member 18B)
- ATP9B (ATPase phospholipid transporting 9B)
- LOX (lysyl oxidase)
- COPZ2 (coat protein complex I subunit zeta 2)
- SYNGR3 (synaptogyrin 3)
- CAPG (capping actin protein, gelsolin like)
- ENDOU (endonuclease, poly(U) specific)
- FAM149B1 (family with sequence similarity 149 member B1)
- CLDN7 (claudin 7)
- TJP1 (tight junction protein 1)
- FOXC2 (forkhead box C2)
- LGI1 (leucine rich glioma inactivated 1)
- NPAT (nuclear protein, coactivator of histone transcription)
- KLHL21 (kelch like family member 21)

Down-regulated or lower (20):
AAK1, AKR1C1, ASMT, BLNK, BLOC1S1, CDC42BPA, CLPP, COPS8, DDX17, DNTTIP2, DPT, DYRK2, EXTL1, FSD1, GABBR2, MFNG, MRM1, PRDX3, PRKCI, ZNF10
